Gene set: Lead(IV) Acetate-600 mg/kg in Saline-Rat-Kidney-3d
Species: Rattus norvegicus
Database: Enrichr library DrugMatrix
Set type: genes differentially expressed in rat or human cells and tissues after a compound
Resource: https://ntp.niehs.nih.gov/drugmatrix/

Up-regulated or higher (347):
Hmgb1, Chpt1, Fbxo22, Rab11a, Tomm20, Gemin6, Lyplal1, S100a10, Acaa1b, Rbm3, Cd44, Lgals3, Txnip, Tgoln2, Pfdn5, Capg, Sod2, Cct2, Mrpl53, Pdlim4, Kti12, Rpl35a, Farsb, Rbbp7, Eef1b2,
Id3, Krcc1, Selenow, Srsf11, Etfb, Pnp, Wls, Uba2, Dnajc8, Rdh14, Ssr2, Cxcl11, Ciao2b, Nudt4, Cltc, Ube2b, Ndfip1, Atp5mf, Rarres2, Taldo1, Hypk, Cox7a2l, Hspa5, Rpl23, G6pd,
Ldha, Wdr1, Mat2b, HIAT1, Rida, G0s2, Nnt, Pts, Eef1g, Ccl6, Glyatl2, Glrx3, Tyrobp, Gabarap, Washc3, Ibsp, Ythdf3, Pfdn2, Eif2s1, Ugdh, Hspe1, Gstp1, Akr7a3, Gpnmb, Tagln2,
Spp1, UGT1A6, Uba3, Nme1, C1qbp, Ddx27, Hif1a, Ranbp9, Hdip1, Ppp1cb, Auh, Ipo7, Hprt1, Mrpl32, Lypla1, Mtarc2, Apoa1, Abcc2, Nfe2l2, Arl6ip5, Pdcd6, Snrpel1, Sert1, Rpl29, Aldh6a1,
Brk1, Plpp2, Gstm1, Gsta3, Btf3, Id2, Ldhal1, Sctr, Slc40a1, Epb41l5, Atp1a3, Ran, Ubl3, Kdelr2, Atp6v0e2, Erap1, Sec11a, Ugt2b15, Hnrnpk, Tmem150a, Psmb10, Hsd17b10, Sar1b, Ciao2a, Hspa8, Gspt1,
Amfr, Txn1, S100a4, Ccl5, Dstn, Psmb9, Ccl2, Sorbs1, Tceal8, Rpl10a, Higd2a, Mrps7, Oasl, Rpl10, Mdh2, Eif4a1, Psme1, Decr1, Card19, Tgif1, Gpx2, Rpl32, Nifk, Ugp2, Comt,
Manf, Psma6, Vps29, Snx2, Umod, Tes, Sft2d1, Lcn2, Lyz2, Akr1b1, Ptgr1, Ndrg1, Prkci, Ywhae, Nqo1, Eif2s2, Vmp1, Wfdc2, Tmem208, Rpl13a, Ssb, Lamb1, C1qb, Rhoc, Txndc12,
Snx5, Acsl4, Ankrd13c, Ctsh, Kcna2, As3mt, Ppp1ca, Rack1, Tsc22d1, Rpsa, Septin2, Plac8, Nop10, Cdc50a, Ewsr1, Dnaja2, Rfk, Col4a5, Havcr1, Btf3l4, Tmed2, Zc3h15-ps3, Acadl, Grpel1, Lrpprc,
Prdx1, Gdi2, Cops9, Rps11, Tubb4b, Tmem205, LOC685548, Gpc4, Tnfrsf12a, Rbp1, Rps7-ps20, Hnrnpm, Atp5mc1, Rps8, C5h1orf210, Psma5, Tmem252, Sub1, Tarbp2, Rpl6, Rps6, Ppa1, Ybx3, Cggbp1, Zfand6,
Lsm5, Bpnt1, Pck1, Clta, Rps10, Gnpnat1, Rps5, Nme2, Gbe1, Tceal9, Atp1b1, Tuba1b, Defb1, Cd74, Psma2, Itgb1, Ephx1, Pdcd2, Pcbp1, Cand1, Hadhb, Anxa1, Rab5if, Smim26, Rsad2,
Wdr77, Atp6v0b, G3bp2, Swi5, Glul, Gdf15, Bzw1, Ndufs6, Fkbp11, RGD1563521, Cdk1, Sap18, Nap1l1, Ptpn6, Rps20, Gsr, Mif, Lamtor2, Folr1, Mtx2, Tpm4, Snrpb, Rnaset2, Atp5f1c, Polr2g,
Pgrmc1, Popdc2, Gclm, Ndufs2, Dao, Uqcrh, Dusp7, Eif3h, Ninj1, Itm2c, Cox7b, Rbis, Cr1l, Calm2, Sdcbp, RT1-DMb, Spp2, Nptn, Smndc1, Selenof, Ctsd, Rps19, Npm1, Cib1, Tpt1,
Rps3a, Ppp1r36, Pdcd6ip, Luc7l2, Mrps28, Arf4, Prelid1, Mgp, Vps72, Emc3, Selenoh, Dusp11, Nipsnap3a, Sult1c2a, Acaa2, Cxcl10, Psme2, Anxa2, Atp6v1f, Bcap31, Rpl39, Mgmt, Srxn1, Chchd3, Churc1,
Arl8b, Tbca, Usp40, Akr1b15, Rmdn1, Comtd1, Stmn1, Rps17, Fth1, Pitrm1, Shisa5, Psmb4, Zfp638, Strap, Ybx1, Pon2, Memo1, Tm9sf2, Timm10, Cstb, Tmed7

Down-regulated or lower (253):
Aadat, Abhd14a, Abhd14b, Abhd17c, Acads, Acox1, Acsm2, Acss2, Acy1, Acyp1, Adora3, Ahcy, Ak3, Akr1a1, Alad, Anapc5, Anp32a, Anpep, Ap2m1, Apcs, Arid2, Arpc1a, Aspa, Aspg, Atp5f1d,
Atp5mc2, Atp5mc3, Atp5po, Atp6ap2, Atrnl1, Banf1, Bckdhb, Bckdk, Bend5, Bex3, Bkgd, Bri3, C13h1orf115, C18h18orf32, Calb1, Camk2n1, Cbx6, Ccdc47, Cd63, Cdc42, Cdhr5, Cdo1, Ces1c, Ces1e, Cisd1,
Cisd3, Cltrn, Cndp1, Coa5, Copb2, Coprs, Cops4, Cops6, Copz1, Cox19, Cpq, Crat, Cryab, Crym, Csde1, Ctbp1, Ctdsp1, Cth, Cul3, Cuta, Cx3cl1, Cxcl12, Cxxc5, Cycs, Cyp2e1,
Dars1, Dcxr, Degs1, Dhtkd1, Dio1, Dmgdh, Dnaaf9, Dpp4, Dpp7, Dusp3, Eci3, Eef2, Egf, Eif4g2, Eif5, Entpd4, Espn, Etnk1, Fahd1, Fahd2a, Fbln5, Fbxw5, Fmo1, Fxyd2, Galnt11,
Gamt, Gatm, Gclc, Ggh, Ghdc, Gipc1, Glb1, Glod5, Gng13, Gnmt, Gpx3, Grhpr, Gsta2, Gstt3, Gucy1b2, H1f0, Haao, Hao2, Hbs1l, HIST1H4B, Hmga2, Hnmt, Hrg, Iah1, Idh3g,
Igfbp3, Igfbp5, Imp3, Inhbe, Inmt, Ip6k1, Kctd6, Khk, Kiaa1191, Klc1, Lamp1, Ldhb, Lhpp, LOC103690178, Lrp2, Lrpap1, Macrod1, Mal2, Mbd3, Mccc1, Mdh1, Med1, Mesd, Mgst1, Micos10,
Mmp2, Mpc1, Mpp1, Mpst, Mrfap1, Mrpl15, Mrpl28, Msmo1, Msrb1, Myh9, Ndufaf8, Ndufb10, Ndufb8, Ndufs7, Nherf1, Nit1, Nlgn2, Nrep, Nudt16l1, Odc1, Osgin1, Pacsin2, Pah, Palm2akap2, Pcca,
Pccb, Pecr, Pgam1, Pgk1, Pkig, Plcg1, Plpp3, Ppp1r1a, Prlr, Proc, Prodh2, Prph, Prss8, Psat1, Psph, PTHR1, Pttg1ip, Pyroxd2, Rab17, Rab29, Rbm8a, Rbpms2, Ren, Retsat, Rfx7,
RGD1564906, Rmnd5a, Rps15, Rtl8a, Samm50, Sdhb, Sdhd, Selenop, Septin9, Sgta, Slc12a7, Slc17a5, Slc19a1, Slc22a18, Slc22a2, Slc25a3, Slc25a30, Slc27a2, Slc2a5, Slc37a4, Slc39a8, Slc3a1, Slc4a4, Slc6a18, Slc7a12,
Slco1a1, Smagp, Smpd1, Snx3, Sod1, Sparc, Sptbn1, Stard7, Dst, Sytl2, Tcea3, Tff3, Tgm2, Thnsl2, Tmem14c, Tmem50b, Tmlhe, Tollip, Tpcn1, Trio, Tst, Upb1, Urod, Vkorc1, Vps25,
Wbp2, Xpo7, Xylb
